Organism: Homo sapiens
Source: Enrichr library LINCS L1000 Chem Pert
Set type: genes differentially expressed after treatment with a drug or compound
Resource: https://clue.io/

Up-regulated or higher (131):
AASS, ACTB, ADH5, AK2, AKAP8L, AKR1B1, AMT, AMZ2, ANK1, ANKRD12, APEH, APOE, AQP1, ARIH2, ARL4C, ASRGL1, ATXN7L1, AURKA, B3GALT1, BABAM2, BATF, BNC2, BTBD7, C11orf71, C5,
CACYBP, CAD, CAPN10, CASKIN2, CASP10, CCDC59, CCL25, CCND3, CCR3, CD81, CDH3, CDHR1, CEP72, CHD7, CHD8, CLDN18, CLN3, CLN5, COQ8A, CPS1, CRB1, CRY2, CRYGA, CRYGB, CRYGC,
DGCR11, DIAPH2-AS1, DKK3, DNTTIP2, DOCK9, DPYSL3, DSG2, EDEM1, EDEM3, EP300, ERAP1, ERC2, ERLIN1, ETV2, GNRHR, GOLGA2, GYG2, HCRT, HEMK1, HNF4G, HOMER2, HSP90B1, HSPH1, INVS, ISYNA1,
ITPR1, KAT7, KCNMA1, KHDRBS3, KIF5C, LAP3, LOXL1, MELK, NREP, ORAI2, PKP3, PLCB3, PLP1, PLSCR4, PLXDC1, PLXNA1, PODXL, POLR1HASP, POLR3F, PPP1R14B, PRCP, PRY, PTK2B, RBM15B, REX1BD,
RFX1, RITA1, RNF34, RPL18, RPL31, SH3BP5, SIKE1, SLC22A1, SLC25A13, SLC30A10, SLC3A2, SNHG20, SOD2, SORBS3, SPINK2, SPPL2B, SSTR3, SYNGR3, UBE2C, UBQLN2, ZNF329, ZNF839, ZNF84, ZNF862, ZNF93,
ZNHIT1, ZNRF4, ZP2, ZPBP, ZRSR2, ZSCAN12

Down-regulated or lower (32):
- ABCB6 (ATP binding cassette subfamily B member 6 (LAN blood group))
- ADAMTS8 (ADAM metallopeptidase with thrombospondin type 1 motif 8)
- AFF1 (ALF transcription elongation factor 1)
- ANAPC5 (anaphase promoting complex subunit 5)
- ARID5B (AT-rich interaction domain 5B)
- ATXN10 (ataxin 10)
- BCL6 (BCL6 transcription repressor)
- CCDC33 (coiled-coil domain containing 33)
- CCDC40 (coiled-coil domain 40 molecular ruler complex subunit)
- CNOT4 (CCR4-NOT transcription complex subunit 4)
- COPS7B (COP9 signalosome subunit 7B)
- CREB3L1 (cAMP responsive element binding protein 3 like 1)
- CRYBB1 (crystallin beta B1)
- DOCK6 (dedicator of cytokinesis 6)
- DPYSL4 (dihydropyrimidinase like 4)
- EIF1 (eukaryotic translation initiation factor 1)
- EPB41L1 (erythrocyte membrane protein band 4.1 like 1)
- FGA (fibrinogen alpha chain)
- FLAD1 (flavin adenine dinucleotide synthetase 1)
- GAPDH (glyceraldehyde-3-phosphate dehydrogenase)
- GATA3 (GATA binding protein 3)
- H2AC4 (H2A clustered histone 4)
- IGHM (immunoglobulin heavy constant mu)
- INPP1 (inositol polyphosphate-1-phosphatase)
- LDOC1 (LDOC1 regulator of NFKB signaling)
- NOP14-AS1 (NOP14 antisense RNA 1)
- NOS2 (nitric oxide synthase 2)
- NRIP1 (nuclear receptor interacting protein 1)
- OXA1L (OXA1L mitochondrial inner membrane insertase)
- PDE4DIP (phosphodiesterase 4D interacting protein)
- SHTN1 (shootin 1)
- TES (testin LIM domain protein)

Gene list: CPC006 HEPG2 6H-chemistry 2804-10.0
